# AXIN1

Organism: Homo sapiens
Source: Harmonizome dataset CM4AI KOLF21J CRISPRi Gene Perturbation Atlas
Set type: gene perturbation
Association: gene-gene perturbation associations by differential expression of gene A following perturbation of gene B
Measurement: gene expression by RNA-seq

axin 1. This gene encodes a cytoplasmic protein which contains a regulation of G-protein signaling (RGS) domain and a dishevelled and axin (DIX) domain. The encoded protein interacts with adenomatosis polyposis coli, catenin beta-1, glycogen synthase kinase 3 beta, protein phosphate 2, and itself. This protein functions as a negative regulator of the wingless-type MMTV integration site family, member 1 (WNT) signaling pathway and can induce apoptosis. The crystal structure of a portion of this protein, alone and in a complex with other proteins, has been resolved. Mutations in this gene have been associated with hepatocellular carcinoma, hepatoblastomas, ovarian endometriod adenocarcinomas, and medullablastomas. Two transcript variants encoding distinct isoforms have been identified for this gene. [provided by RefSeq, Dec 2010] (NCBI Entrez Gene Database, 8312)

Increased expression (183):
CCDC42 PXDC1 TCEA3 KLK6 ZNF324B SLX1A GNAT2 S100A14 TBX20 CYP4Z1 LRRC36 MEIOSIN LAIR1 CXorf58 LHX6 P2RX2 DAPP1 SLC30A4 LRRC55 FGD2 DUXA SERPINA10 SLC25A45 TMEM176B OR2A42
PRSS41 SLC6A1 SLC23A3 TCAF2 OIT3 CRYAA LUZP4 CPLX3 BMP5 IL2RA FAM216B MUC22 NPIPA8 SLC28A3 KCNIP3 ZNF556 RGPD4 PCDH8 CYP4F12 SLC9C2 THEMIS NKAPL UTS2 PGA5 IL7R
FGFBP2 LTF WDR64 TMPRSS6 PKD2L1 FIMP1 VN1R1 ST6GALNAC1 GBP3 SQOR DYNLT4 MAP3K4-AS1 PNMA6F MS4A13 EXOC3L1 SLCO1B3 WEE2 P2RY6 TBX21 FPR3 PVRIG DDX43 DEFB1 TRIM60 EDAR
CBLN2 AMHR2 OR2A12 C1QL2 INSRR NPFF SPMIP9 AQP7 VCX3A CEACAM16 CATIP NOX1 GNA15 CDRT15L2 RGR GH1 ZNF534 CWH43 GCM1 VWA7 ENDOU MYF6 GSTT2B HCRT C18orf63
CALHM1 KCNA6 TPSB2 IGFBP1 AKR1B15 NIPAL4 SPATA4 COX7B2 SAMD7 HLA-DQA1 GCM2 IL33 BCL2L15 RASA4 GPR17 TMEM88 SPINT4 GOLGA8H CHTF8 CTAG2 CYP4B1 ST8SIA4 MMP10 GPRC5D CD8A
CHAD PGR PRR35 DUOXA1 IFNE CSF1R C1orf105 MSANTD1 CD27 MON1B TRIM68 THSD8 HAPLN1 IL17D TTBK1 HDGF AK4 ATAT1 CCNT1 MOG GJA1 PHYHIP ADRA1D CD79B FGD4
BTN2A1 WASF2 CXXC5 TSPAN12 XBP1 NQO2 FASTKD4 SMC5 NAP1L1 VAPB TGFBI CHUK MYO10 HCRTR2 KLF11 ANKRD7 NMBR MFAP1 NUP54 TET1 LRRC24 NDUFB8 THAP8 PRRT4 TAF1D
SLC35B3 ATP7A RETREG2 GRB2 TUBB2A IAH1 C8orf88 GULP1

Decreased expression (91):
- SLC24A4 (solute carrier family 24 member 4)
- SLC46A1 (solute carrier family 46 member 1)
- MGARP (mitochondria localized glutamic acid rich protein)
- FGF20 (fibroblast growth factor 20)
- SULT2B1 (sulfotransferase family 2B member 1)
- ITIH4 (inter-alpha-trypsin inhibitor heavy chain 4)
- CRACDL (CRACD like)
- ABCA2 (ATP binding cassette subfamily A member 2)
- TMEM176A (transmembrane protein 176A)
- EBI3 (Epstein-Barr virus induced 3)
- GALR3 (galanin receptor 3)
- CD226 (CD226 molecule)
- HPGD (15-hydroxyprostaglandin dehydrogenase)
- CATSPERT (catsper channel auxiliary subunit tau)
- PAX5 (paired box 5)
- DCAF4L1 (DDB1 and CUL4 associated factor 4 like 1)
- LOC124906010 (uncharacterized LOC124906010)
- STYXL2 (serine/threonine/tyrosine interacting like 2)
- FAM107A (family with sequence similarity 107 member A)
- CCR6 (C-C motif chemokine receptor 6)
- PCDHA1 (protocadherin alpha 1)
- IL11RA (interleukin 11 receptor subunit alpha)
- COLEC10 (collectin subfamily member 10)
- IZUMO3 (IZUMO family member 3)
- HEATR9 (HEAT repeat containing 9)
- PGM5 (phosphoglucomutase 5)
- SEZ6L (seizure related 6 homolog like)
- TIGD3 (tigger transposable element derived 3)
- C22orf42 (chromosome 22 open reading frame 42)
- BATF2 (basic leucine zipper ATF-like transcription factor 2)
- TTC22 (tetratricopeptide repeat domain 22)
- ENTPD2 (ectonucleoside triphosphate diphosphohydrolase 2)
- GSDMA (gasdermin A)
- NALCN (sodium leak channel, non-selective)
- LOC124902694 (uncharacterized LOC124902694)
- RP9 (RP9 pre-mRNA splicing factor)
- TBC1D30 (TBC1 domain family member 30)
- BTBD18 (BTB domain containing 18)
- ARHGEF11 (Rho guanine nucleotide exchange factor 11)
- PLXDC1 (plexin domain containing 1)
- MTNR1A (melatonin receptor 1A)
- SEMA4C (semaphorin 4C)
- SFRP1 (secreted frizzled related protein 1)
- SPMIP4 (sperm microtubule inner protein 4)
- SYTL1 (synaptotagmin like 1)
- SPDYE5 (speedy/RINGO cell cycle regulator family member E5)
- TK2 (thymidine kinase 2)
- C17orf67 (chromosome 17 open reading frame 67)
- P4HB (prolyl 4-hydroxylase subunit beta)
- SMDT1 (single-pass membrane protein with aspartate rich tail 1)
- CDKN1C (cyclin dependent kinase inhibitor 1C)
- ZNF564 (zinc finger protein 564)
- NAGLU (N-acetyl-alpha-glucosaminidase)
- CD59 (CD59 molecule (CD59 blood group))
- LOC102723564 (E3 ubiquitin-protein ligase HERC2-like)
- AMOT (angiomotin)
- ZXDC (ZXD family zinc finger C)
- MROH7 (maestro heat like repeat family member 7)
- DDX19B (DEAD-box helicase 19B)
- CARF (calcium responsive transcription factor)
- CNR1 (cannabinoid receptor 1)
- EPSTI1 (epithelial stromal interaction 1)
- NAP1L5 (nucleosome assembly protein 1 like 5)
- CYP19A1 (cytochrome P450 family 19 subfamily A member 1)
- SPMIP8 (sperm microtubule inner protein 8)
- MMP24OS (MMP24 opposite strand)
- KLF6 (KLF transcription factor 6)
- CATSPERE (catsper channel auxiliary subunit epsilon)
- NPIPA2 (nuclear pore complex interacting protein family member A2)
- CD164 (CD164 molecule)
- COL11A2 (collagen type XI alpha 2 chain)
- VSTM2L (V-set and transmembrane domain containing 2 like)
- C1orf202 (chromosome 1 open reading frame 202)
- SERPINB8 (serpin family B member 8)
- DIABLO (diablo IAP-binding mitochondrial protein)
- RIN2 (Ras and Rab interactor 2)
- MAPRE1 (microtubule associated protein RP/EB family member 1)
- VPS4A (vacuolar protein sorting 4 homolog A)
- MPND (MPN domain containing)
- LDAF1 (lipid droplet assembly factor 1)
- PEX14 (peroxisomal biogenesis factor 14)
- EFHD2 (EF-hand domain family member D2)
- ASPN (asporin)
- MCEE (methylmalonyl-CoA epimerase)
- PRRC1 (proline rich coiled-coil 1)
- MAP3K1 (mitogen-activated protein kinase kinase kinase 1)
- SH3GLB1 (SH3 domain containing GRB2 like, endophilin B1)
- GM2A (ganglioside GM2 activator)
- RER1 (retention in endoplasmic reticulum sorting receptor 1)
- DMAP1 (DNA methyltransferase 1 associated protein 1)
- SRP19 (signal recognition particle 19)
